# AC-75-CE67_10uM

Organism: Homo sapiens
Source: Harmonizome dataset NIBR DRUG-seq U2OS MoA Box Gene Expression Profiles
Set type: drug perturbation
Association: gene-drug perturbation associations by differential expression of gene following drug perturbation
Measurement: gene expression by RNA-seq

Dose=10uM (Novartis)

Increased expression (293):
UPP1, MT2A, SQSTM1, SSR3, ATP6V0B, TGM2, SPRR2D, IL1A, MMP3, HRNR, ESM1, CXCL8, CCL3, SPRR2A, SNU13, PDLIM4, HMGA1, SLC3A2, EIF4EBP1, CSF2, TRIB3, PRR9, SPNS1, SDC4, EFHD2,
TIMP1, CEBPB, MMP1, ATF4, GLRX, ITM2C, DEFB103B, HMOX1, GSTO1, MRPL52, PLAU, TXNRD1, DCDC2C, SMAGP, GALE, IL24, VGF, SLC1A5, CD63, PLAUR, LAMA1, PSMD2, SCG5, SH2D5, TPST1,
MFSD2B, KRTAP2-3, BCL2A1, PPP1R15A, FOXD1, CLIC1, PFDN2, NOP16, SLC25A37, AADAC, IMP4, ADRM1, ITPA, SEC61A1, FTH1, TNIP1, OCIAD2, RHOC, TOMM34, PHC2, SHMT2, TM4SF1, SPHK1, NEDD4L, ZNF593,
FOSL1, CCL20, PPIB, HSPA8, MT1H, SLC52A2, ROBO4, KIFC3, HM13, ANTXR2, KRT18, CDC42EP2, CCL3L1, OLAH, POU2F2, PYCR1, TOMM40, ARHGAP22, TMEM158, KRT34, CCN2, ARPC1B, MYEOV, NFKBIE, BOP1,
EPHA2, MYC, DDIT3, NHP2, MTLN, CYSTM1, HLA-E, NLRP3, LETM2, IFFO1, EIF1, ISG20, FXYD5, RFTN1, G0S2, EIF3C, P4HB, CTSB, RPS19BP1, EEF1AKMT4, UBC, GDF15, TNFRSF12A, SRMS, MED10,
TUBA1C, ETV4, LAMB3, CIB1, SACK1G, EIF6, TRMT112, TPD52L2, CD44, SLC43A3, MYDGF, MAFF, SAA2, RELB, MMP9, GPANK1, HRK, KISS1, TRMT61A, PPIF, ITGA5, TMEM147, WDR46, MRPS25, CD68,
SERPINB2, GADD45A, MCL1, CSTB, ARFGAP1, ITGB5, MT1E, ARHGAP25, TNFAIP3, AUP1, NME1, SSR2, IL4I1, PHLDA2, DDX56, SEMA7A, BCAP31, NOP10, CLMB, HGS, NFKBIA, MAX, YDJC, ARC, IER2,
TMEM208, SDF2L1, MGLL, CD59, RHOF, AGO2, NPM3, SLC7A11, FGF5, PLK3, KCNMA1, SHC1, SLC19A1, ZC3H12A, SFTPA2, ZNRD2, EBNA1BP2, SEC61B, DDOST, TEAD4, SYTL3, MAP1LC3B2, RRP9, RRP12, ARPC4-TTLL3,
TMBIM1, MRPS2, NUDC, SOD2, CACNA2D4, AREG, IER3, STOML2, LINC02762, DPF3, TMBIM6, SPOCD1, ANKRD11, OSBP2, FRMD4A, IL11, YKT6, SCD, BATF3, MYCT1, MAPKAPK3, SLC66A1, MAP2K3, NTRK1, VEGFC,
ATG101, PEA15, PPY, SH3GL1, PFN1, SLC12A9, HSPBP1, MRPS34, ALPL, ABHD2, DNMBP, DNPEP, PES1, SLAMF9, AVPI1, CSNK1E, PRDX5, GMNN, RNASEK, LBHD1, PSMD8, DHCR7, VAC14, IFRD2, DUSP5,
MSX1, RBCK1, PSMG3, BIRC3, ITPRIP, ACTN1, DLGAP3, TOX4, TRMU, EXOSC5, BEGAIN, NRIP3, CATSPER1, SRPRB, COPRS, TMX2, EMILIN2, SP140, NLE1, BCL2L1, CASP4, TPRA1, MANBAL, HTN1, ZNF598,
DPH2, RRP7A, TXNL4B, BAG1, RAC2, HIVEP2, EPG5, SUPT5H, TAC4, NEURL3, NUPR1, SLC25A19, RAD23A, TRIML2, CNPY2, UBALD2, SEC61G, GRINA

Decreased expression (276):
DHRS2, CLPTM1L, TMSB4X, ID1, TPM1, MAGED1, STMN1, EDN2, HSPB1, PDLIM1, CLU, RRM2, CPA4, PCLAF, TUBB, GSTM4, ZKSCAN2, TK1, TMEM37, RBP1, PCLO, FDXR, FSTL1, JPT1, CENPM,
HAPLN1, ACKR3, CRYAB, NXN, LMCD1, MDK, FOXS1, BMP4, KANK2, EDIL3, RPS27L, CXCL14, TYMS, KRT80, WNT11, SPARC, CDKN2C, SSC4D, CNN1, ACTG1, PARD6G, MCM3, LAMA5, FXYD6-FXYD2, CRABP2,
APLP1, ID3, S100A10, IMPA2, PHPT1, LOXL4, TUBB4B, SMIM29, ROGDI, KREMEN2, POLR2L, MN1, CALM2, RPS27A, PLAC8, S100A2, ANXA10, TNNT2, PLCE1, AKIP1, NAA38, C1QTNF2, MAGED2, GADD45B, NOTCH3,
CARHSP1, CALM1, SIVA1, PTRHD1, JUP, MARCKSL1, SDC2, PLCXD1, BEX3, NEURL1B, LOXL1, MAB21L4, RPS28, RPS4X, TMEM106C, DYNLL1, MMP24, RIPOR2, TIMP2, VKORC1, BIRC5, DDB2, NPPB, RPS12, GLS2,
HOXC6, SOX4, CLIC3, NREP, TMSB15B, CSDC2, FKBP1B, RHOBTB3, SMAD6, MXD3, PPDPF, CPA5, HRCT1, JUND, RPS3, HR, CCDC80, CYB5A, CREB3L1, POTEF, LYPD1, IGFBP5, ARL3, CKB, F2R,
CDKN3, FBXO2, TMSB15C, KRT17, PAFAH1B3, AP1M2, MOV10, CITED2, RASA4B, RPS20, RAB11FIP1, METRNL, COL1A1, UCP2, ADGRG1, DTYMK, INKA2, KRT81, GSN, IDH2, TIMP3, TPI1, ANXA8L1, PDZD2, NAP1L1,
THY1, FOLR2, MYL6, BIRC7, YWHAQ, PLCD1, VAMP1, S100A4, GLIPR2, SUMO2, FZD2, DCBLD1, ZNF467, LMNB2, PHLDB2, NDN, PBX1, C1orf198, PDGFRB, HSD17B4, CNFN, ALOX5, ARHGEF39, IGSF9, NFIB,
CNN3, EEF1A2, LRIG1, ALDH3B1, APOBEC3B, GNB1, FOXO6, SPTAN1, CLDN4, NIPSNAP1, LRRC75B, CRIP2, SLC12A7, CXXC5, CD70, E2F2, CTSV, RPL34, FSCN1, ERG28, CDKN2D, TRIM58, ADI1, TP73, ARSI,
CDC42EP3, KIF20A, PDXK, ABLIM1, HMGB2, SMPDL3B, PDK2, SERPINB6, CACNB3, COL16A1, DIPK1B, CUL4B, OLFML3, TFDP1, YPEL1, DUT, TCP11L1, TOMM7, STARD8, DNAJB2, TACC3, RPL23, NME3, NMT2, TUBG1,
ZCCHC24, ECH1, TMEM38A, OST4, RAB15, ACADS, RPS11, SLC22A17, COX14, GSDMD, CEP131, MCM7, LGALS1, TP53I3, RAB26, GINS2, PFDN1, RPS3A, CDKN1B, GALNT17, MOB3B, SNRNP25, ANKRD2, TNNI3, AHNAK2,
IRS1, FGF21, EIF4EBP2, TCF7L2, COMMD6, OIP5, MXD4, MTMR10, SRP14, TOP2A, TUBB2B, CNPY4, EID1, GPC4, SEMA6B, AMPH, KLF11, NME4, TPGS2, ZXDB, NDUFAF6, ZSCAN2, MIEN1, ASH2L, TP53I11,
TMEM14A
